Genes Changed In Brain Stem From The 75 Wk MJD84.2 Mice GSE107958
Mus musculus, Enrichr library HDSigDB Mouse 2021

Study: GSE107958
Set type: gene signatures collected for Huntington's disease research
Resource: https://www.hdinhd.org/

Genes (30):
Acot1, Erbin, Matn1, Galnt10, Col9a2, Lgals2, Aspa, Chdh, Rag1, Has2, Kcnk13, Lad1, Lctl, Polr2a, Srpx, Cnksr3, Cacna2d4, Tmc3, Rnf43, Prob1, Smoc1, Ada, Il17b, Dct, Glul,
Slc1a2, Col9a3, Qdpr, Il33, Tspan2
